Organism: Homo sapiens
Source: Enrichr library RNA-Seq Disease Gene and Drug Signatures from GEO
Set type: genes differentially expressed between conditions of a GEO RNA-seq study
Resource: http://www.ncbi.nlm.nih.gov/geo/

Up-regulated or higher (902):
ABCA4, ABCB6, ABCB8, ABCC2, ABCC4, ABCC5, ABCG2, ABHD2, ABHD4, ABLIM1, AC010970, ACAT2, ACIN1, ACOT13, ACSL1, ACTB, ACTG1, ACTR3, ADAR, ADGRF1, ADGRF5, AGFG1, AGPAT2, AGR2, AGRN,
AGTPBP1, AHCYL1, AHCYL2, AHRR, AHSA2P, AJUBA, AKR1A1, AKR1C1, AKR1C2, AKR1C3, AL135787, ALAS1, ALCAM, ALDH1A1, ALDH1A3, ALDH2, ALDH3A1, ALDH3A2, ALDH3B1, AMOT, AMOTL2, ANAPC11, ANO6, ANXA1, ANXA2,
AOPEP, APEX1, APOBEC3B, APOL6, ARAP1, ARF3, ARF5, ARFGAP1, ARHGAP29, ARHGAP35, ARHGEF17, ARHGEF37, ARL6IP1, ARPC1B, ARPC5, ARPIN, ARRB1, ARRB2, ASAH1, ASNS, ASS1, ATF4, ATF6B, ATP11A, ATP1B1,
ATP2A3, ATP5MC2, ATXN10, ATXN7L3B, B2M, B3GNT5, B4GALT1, B4GALT5, BACE2, BACH1, BAG6, BASP1, BCAM, BCL6, BDKRB2, BLVRB, BMF, BMP5, BRD8, BROX, BUB1B, C6orf62, CABYR, CALCOCO1, CAPN1,
CAPN8, CAPZB, CARD10, CARD14, CASTOR3P, CAVIN2, CBR1, CBR3, CBS, CBX1, CBX2, CBX6, CCN1, CCND3, CCNI, CCNJL, CCNL2, CCNO, CD24, CD276, CD47, CD9, CD99L2, CDC50A, CDH1,
CDH3, CDK2AP2, CDK5RAP3, CDKN1B, CDKN2A, CEACAM6, CELSR1, CENPF, CENPU, CERS4, CHCHD2, CHLSN, CHML, CHMP1B, CIRBP, CLASP1, CLCN3, CLDN3, CLDN4, CLDN8, CLIP4, CLK3, CMBL, CMTM6, CNN2,
CNNM4, CNOT6, COBL, COPA, COPB2, COPE, COPG1, CORO1B, COX6A1, COX6C, COX7C, COX8A, CP, CPNE1, CREB3L2, CSDE1, CSF1, CSK, CSNK1A1, CSNK1D, CSTB, CTBP1, CTDSP2, CTNNA1, CTNND1,
CTSC, CTSD, CUX1, CYP1A1, CYP1B1, CYP4F3, CYP51A1, CYTH2, DAZAP2, DBN1, DCAF11, DCAF12, DCAF6, DCAF7, DCAF8, DCTN2, DDAH2, DDIT4, DDR1, DDX17, DDX5, DECR1, DENND11, DENND3, DHCR24,
DHCR7, DNAJB2, DNAJB4, DNMT1, DPY19L1, DPYSL2, DPYSL3, DSC2, DSP, DSTN, DTX3L, DYNC1I2, DYNC2I2, ECH1, ECI2, EDC3, EEF1A1, EEF1A2, EEF1D, EEF1G, EEF2, EFNA1, EFR3B, EGF, EIF2AK1,
EIF3E, EIF3H, EIF3L, EIF4A2, EIF4B, ELF3, ENSA, EPB41L5, EPHB4, EPHX1, EPS8L2, ERBB2, ERBB3, ERBIN, ERG28, ERGIC3, ESRP1, ESYT2, EXOC7, EZR, F2RL2, FAAP100, FADS1, FADS3, FAM114A1,
FAM219B, FARP1, FDFT1, FDPS, FECH, FHDC1, FHL2, FIGNL1, FKBP8, FLNB, FLOT1, FNBP1L, FOSL2, FOXA1, FOXC1, FOXJ3, FOXN4, FRK, FSCN1, FTH1, FTL, FYCO1, GAA, GABARAP, GABARAPL1,
GAPDH, GARS1, GCLC, GCLM, GDF15, GFPT1, GIGYF1, GLCE, GLUL, GNAL, GNAS, GNB1, GNB2, GOLGA2, GOLGA2P7, GOLGA7B, GOLM1, GPBP1L1, GPD1L, GPR107, GPRC5A, GPX2, GPX4, GRHL2, GRN,
GSE1, GSR, GSTP1, GTF2I, GTF2IP1, GTF2IP4, GTPBP2, GTPBP4, GULP1, H2AC6, H2AZ2, H2BC5, H3-3A, H3-3B, HAUS4, HBP1, HDAC2, HDAC5, HDGF, HDLBP, HELZ2, HID1, HIGD2A, HILPDA, HINT1,
HINT3, HIPK2, HLA-A, HLA-B, HLA-C, HMG20B, HMGB2, HMGB3, HMGCR, HMGCS1, HMGN1, HMGN2, HMMR, HMOX1, HNRNPA0, HNRNPA1, HNRNPF, HNRNPH1, HNRNPK, HNRNPM, HOPX, HP1BP3, HS6ST1, HSBP1, HSD17B4,
HSD17B7, HSDL1, HSPA1A, HSPA1B, HSPA5, HSPB1, ICAM1, IDH1, IDH2, IDI1, IDS, IFRD1, IFT25, IGSF3, IGSF9, IL17RC, IL17RE, IMPA2, INHBB, INPPL1, INSIG1, IP6K2, IQANK1, IQGAP3, IRF2BPL,
ITM2C, ITSN2, JPT2, JUN, JUP, KANSL3, KDM4A, KDM5B, KDR, KHDC4, KHDRBS1, KHNYN, KIAA0319, KIAA1217, KIF20A, KIF26B, KIF3C, KIT, KITLG, KLHL5, KREMEN1, KRT4, KRT8, KSR1, KTN1,
KYNU, LAMA3, LAMA5, LAMB2, LAMB3, LAPTM4A, LAPTM4B, LARP4B, LARS1, LASP1, LBH, LDB1, LDLR, LENG8, LFNG, LGALS3, LIMA1, LIMCH1, LIMD1, LIPH, LITAF, LLGL2, LMNB1, LMO3, LMO4,
LMO7, LPCAT1, LPIN2, LPP, LRIG1, LRP11, LRP5, LRRC75A, LRRC8D, LRRK1, LSS, LUC7L3, LY6E, MAF1, MAGED1, MAGED2, MAN2C1, MANSC1, MAP2, MAP3K11, MAP4K4, MARCKS, MARCKSL1, MARS1, MAT2B,
MATR3, MAZ, MBTPS1, MCM2, MCM7, MDK, ME1, MEGF9, MEX3A, MFF, MFHAS1, MFSD6, MGST1, MID1, MIF, MISP, MKRN1, MORF4L1, MRPL14, MRPL4, MRPL50, MRPS25, MSI2, MSMO1, MT-ATP6,
MT-ATP8, MT-CO1, MT-CO2, MT-CO3, MT-CYB, MT-ND1, MT-ND2, MT-ND4, MT-ND4L, MT2A, MTATP6P1, MTHFR, MTUS1, MUC1, MUC20, MUC4, MVD, MVP, MXD4, MYCL, MYL12A, MYL6, MYO10, MYO5B, MYO6,
MYOF, MZT2B, NACA, NADK, NADSYN1, NAMPT, NAP1L1, NARF, NBR1, NCOA7, NDUFB4, NDUFS2, NDUFS5, NEBL, NEDD4L, NEDD9, NFATC4, NFE2L1, NFE2L2, NFKBIA, NFKBIZ, NGRN, NHP2, NHSL3, NIPSNAP1,
NKX1-2, NKX2-1, NLN, NONO, NOP53, NOS3, NOTCH2, NPEPPS, NPTX1, NQO1, NR0B1, NR2C2, NR4A1, NREP, NRP1, NSUN5P1, NUCB1, NUCKS1, NUMA1, OAZ1, ODF2L, OGA, OGDH, OPN3, OS9,
OSBPL9, P2RY6, PABPC1, PACSIN2, PAIP1, PAK1, PALLD, PAN2, PARP14, PBXIP1, PCBP1, PCBP2, PCGF3, PCK2, PCMTD2, PDCD4, PDCD6, PDP1, PDXK, PEG10, PELI1, PERP, PFKL, PFN2, PGD,
PGM2L1, PHGDH, PHKB, PHLDA1, PIK3R3, PILRB, PIM3, PITPNM2, PLCE1, PLD3, PLEKHB1, PLEKHG1, PLEKHS1, PLXNB2, PON2, POR, PPARA, PPDPF, PPL, PPP4R3B, PRDX1, PRDX5, PRDX6, PRMT2, PRR15L,
PRRC2B, PRSS23, PSAP, PSAT1, PSIP1, PSME1, PTGR1, PTOV1, PTP4A1, PTPRF, PTTG1IP, PYCR1, QARS, QSOX1, RAB11B, RAB1A, RAB31, RAB40C, RAB5B, RAB6A, RABGAP1L, RACK1, RAD21, RALGAPA2, RASAL2,
RBBP4, RBM39, RBM4, RBM47, RBMS1, RCC2, RDH10, REPIN1, RFX5, RGL2, RHOB, RHOBTB3, RIPK4, RIT1, RNF10, RNF130, RNF145, RNF187, RNF213, RNF38, RNF44, ROCK2, RP11-468E2, RP11-572P18, RPL10,
RPL10A, RPL13, RPL13A, RPL15, RPL18, RPL18A, RPL19, RPL21, RPL23, RPL23A, RPL23AP42, RPL27A, RPL28, RPL29, RPL3, RPL30, RPL31, RPL34, RPL36, RPL36A, RPL37, RPL37A, RPL4, RPL41, RPL5,
RPL6, RPL7, RPL7A, RPLP0, RPLP1, RPLP2, RPS11, RPS12, RPS13, RPS14, RPS15, RPS18, RPS19, RPS2, RPS20, RPS21, RPS25, RPS26, RPS27, RPS27A, RPS28, RPS29, RPS3, RPS4X, RPS5,
RPS6, RPS8, RPS9, RPSA, RRM2B, RTN3, RUNX1, S100A10, S1PR3, SAT1, SBNO2, SCARB2, SCD, SCIN, SCNN1A, SDC4, SDHA, SEC22B, SEC24C, SECTM1, SELENBP1, SEMA4C, SERF2, SFTA3, SGPL1,
SH3BGRL2, SH3BP4, SH3BP5, SH3GLB1, SHTN1, SIN3A, SKAP2, SLC16A14, SLC25A1, SLC25A24, SLC25A3, SLC25A36, SLC25A6, SLC26A2, SLC29A2, SLC2A1, SLC2A4RG, SLC35A3, SLC35E2B, SLC35F5, SLC37A1, SLC38A10, SLC39A7, SLC40A1, SLC43A2,
SLC45A4, SLC4A2, SLC50A1, SLC6A6, SMARCA1, SMARCC2, SMIM14, SMN1, SNHG32, SNRNP200, SNRPA, SNTB1, SNX1, SORT1, SOS1, SOX2, SOX4, SPATS2L, SPP1, SPRING1, SPTSSA, SQLE, SQSTM1, SREBF2, SRI,
SRP14, SRP9, SRSF8, SRXN1, SSR2, ST13, STARD7, STAT2, STAT3, STAT6, STMN1, STOM, STT3B, SUMF2, SWAP70, SYBU, SYK, SYNE2, TACSTD2, TALDO1, TAPBP, TAX1BP1, TBC1D16, TEAD2, TES,
TGIF1, THBS1, TIA1, TIPARP, TLE5, TM4SF1, TMBIM6, TMC5, TMEM106C, TMEM123, TMEM230, TMEM45B, TMEM59, TMEM63B, TMEM94, TMPRSS13, TMPRSS2, TMSB10, TMSB4X, TNIP1, TNS3, TOB1, TOP2B, TOR1AIP2, TP53I11,
TP53I3, TP53INP1, TPRA1, TPT1, TRA2A, TRAK2, TRAM1, TRIM16, TRIM16L, TRIM2, TRIM41, TRIM69, TRIO, TRIP6, TRIQK, TSC22D1, TSKU, TSPAN13, TSPAN15, TSPAN7, TTC3, TTC39A, TTC39B, TTYH3, TUBA1A,
TUBB, TWF2, TXN, TXNIP, TXNRD1, U2AF1, UBB, UBE2H, UBQLN4, UBXN1, UBXN4, UCHL1, UFC1, UGDH, UGT1A1, UGT1A6, ULK1, UMODL1, UNC13B, USP22, USP28, USP54, VAT1, VGLL4, VPS28,
VPS51, WASH5P, WBP1, WBP2, WDR1, WDR6, WFS1, WIPI2, WLS, WNT7B, WNT9A, WWC3, XBP1, XPO1, XRCC5, YIPF3, YWHAG, YWHAQ, ZDHHC16, ZDHHC9, ZFAND5, ZFP36L1, ZFTRAF1, ZKSCAN1, ZMIZ2,
ZNF608, ZSCAN31

Down-regulated or lower (840):
ABCA4, ABCC2, ABCC3, ABCD3, ABCE1, ABCF2, ABR, AC004057, AC010970, AC090094, ACTB, ACTG1, ACTN1, ACTN4, ACTR2, ADAM15, ADGRG1, ADRM1, AEN, AGO2, AGRN, AHNAK, AHSA1, AK2, AKIRIN1,
AKR1B1, ALDOA, ALYREF, AMD1, ANKRD11, ANLN, ANP32A, ANP32B, ANP32E, ANXA5, AP1B1, AP2B1, APEH, APLP2, APRT, ARCN1, ARF1, ARF3, ARF4, ARHGAP29, ARHGDIA, ARHGEF2, ARPC2, ASPH, ATAD2,
ATAD3A, ATAD3B, ATP13A3, ATP1A1, ATP1B3, ATP2A2, ATP5F1B, ATP5MC1, ATP5MC3, ATP5PB, ATP6V0B, AUP1, AZIN1, B4GALT3, BAG3, BAIAP2L1, BAZ1B, BCCIP, BCL9L, BHLHE40, BMS1, BOP1, BTF3, BUD23, BZW1,
C11orf24, C11orf98, C19orf48P, C1QBP, C3, CACYBP, CAD, CALM1, CALM2, CALR, CALU, CANX, CAP1, CAPN2, CAPZA1, CBX3, CBX5, CCDC47, CCDC86, CCND1, CCNYL1, CCT2, CCT3, CCT4, CCT5,
CCT6A, CCT7, CCT8, CD63, CDC20, CDC37, CDC42SE1, CDC45, CDC6, CDCA5, CDCA7, CDH24, CDK1, CDK2, CDK4, CDV3, CERS2, CFL1, CH507-42P11, CHCHD2, CHEK1, CHORDC1, CIAO1, CKAP5, CKS1B,
CLDN1, CLIC1, CLN6, CLPTM1L, CLTC, CLU, CLUH, CNBP, CNN3, CNOT1, COPA, CS, CSE1L, CTNNAL1, CTNNB1, CTPS1, CTSC, CTSL, CTTN, CXCL1, CXCL5, CXCL8, CYB561, CYC1, CYCS,
CYP24A1, CYP4F11, DAD1, DAP3, DCAF13, DDB1, DDX1, DDX18, DDX21, DDX24, DDX27, DDX3X, DDX56, DEK, DENND4B, DESI1, DHFR, DHX15, DHX9, DIAPH1, DKC1, DNAJA1, DNAJA3, DNAJB1, DNAJC5,
DNTTIP2, DR1, DST, DTL, DUS1L, DUSP4, DUSP5, DUSP6, DUT, DYNC1H1, DYNLL1, EBNA1BP2, ECE1, ECT2, EEF1B2, EEF2, EFTUD2, EGFR, EGR1, EHD1, EI24, EIF1, EIF2S1, EIF2S3, EIF3A,
EIF3B, EIF3C, EIF3D, EIF3E, EIF3I, EIF4A1, EIF4A2, EIF4A3, EIF4G1, EIF4G2, EIF4H, EIF5, EIF5A, EIF5B, ELOVL1, ENO1, EPAS1, EPCAM, EPHA2, EPRS1, ERGIC1, ERO1A, ESYT1, ETF1, ETS2,
ETV4, ETV5, EZR, F3, FAF2, FAM111B, FAM120A, FAM3C, FANCI, FARSA, FARSB, FASN, FASTKD4, FAU, FBL, FEN1, FHOD1, FKBP4, FLNA, FOSL1, FOXM1, FTH1, FTSJ3, FUS, G6PD,
GALNT10, GALNT2, GALNT6, GANAB, GAPDH, GART, GCLM, GCN1, GDF15, GDI2, GEM, GFM1, GHITM, GLS, GMPS, GOT1, GOT2, GPAT3, GPATCH4, GPD2, GPI, GRAMD1B, GRK2, H1-0, H2AX,
H2AZ1, H3-3B, HACD3, HARS1, HCFC1, HDGF, HDLBP, HGS, HIPK1, HK1, HK2, HMGA1, HMGB1, HNRNPA1, HNRNPA2B1, HNRNPA3, HNRNPAB, HNRNPC, HNRNPF, HNRNPK, HNRNPU, HSP90AA1, HSP90AB1, HSP90B1, HSPA1A,
HSPA1B, HSPA4, HSPA5, HSPA8, HSPA9, HSPD1, HSPE1, HSPH1, HYOU1, IARS1, ICAM1, IDH3A, IDS, IER3, IGF2R, IGFBP4, IL6, IL6ST, ILF2, IMP4, INTS1, IPO4, IPO5, IPO7, IPO9,
IQGAP1, IRAK1, ISG20L2, ITGA3, ITGB1, ITGB5, ITPR3, JPT1, KARS1, KDELR2, KHSRP, KIF21A, KIFC3, KMT2D, KPNA2, KPNB1, KRT18, KRT7, KRT8, KRT80, LAD1, LAMC1, LAMC2, LARP1, LARP4,
LDHA, LDHB, LETM1, LIF, LMAN2L, LMNA, LMNB2, LOC102724594, LRP10, LRP8, LRPPRC, LRRC59, LRRC8B, LTAP1, LY6E, M6PR, MACF1, MACROH2A1, MAFK, MAL2, MALL, MAP2K1, MAP4K4, MAT2A, MCL1,
MCM2, MCM3, MCM4, MCM5, MCM6, MCM7, MCMBP, MDH2, MET, MFN2, MGAT5, MIF, MKI67, MLPH, MLX, MPRIP, MRFAP1, MRPL12, MRPL3, MRPS23, MRTO4, MSH6, MSN, MT-ATP6, MT-ATP8,
MT-CO1, MT-CO2, MT-CO3, MT-CYB, MT-ND1, MT-ND2, MT-ND4, MT-ND4L, MT-ND5, MT-ND6, MT2A, MTATP6P1, MTDH, MTHFD1, MTPN, MYBBP1A, MYBL2, MYC, MYEOV, MYH9, MYL12A, MYL12B, NAA50, NAMPT, NASP,
NAT10, NBEAL2, NCAPD3, NCAPG2, NCKAP1, NCLN, NDC1, NDUFB9, NETO2, NFKB2, NFKBIA, NIBAN2, NMD3, NME1, NOC2L, NOL6, NOLC1, NOMO1, NOP14, NOP16, NOP2, NOP56, NOP58, NPM1, NPR3,
NSUN2, NUCKS1, NUCLEOLIN, NUDC, NUFIP2, NUP153, NUP155, NUP188, NUP205, NUP210, OAT, ODC1, ORC1, OSMR, OXA1L, P4HB, PA2G4, PABPC1, PABPC4, PAICS, PAPOLA, PARP1, PCNA, PDAP1, PDCD11,
PDE8A, PDIA4, PDIA6, PEA15, PEG10, PES1, PFDN2, PFKM, PFKP, PFN1, PGAM1, PGK1, PHB1, PHB2, PHLDA2, PITRM1, PKM, PLAU, PLEC, PLEKHB2, PLK2, PLOD1, PLXNA1, PMPCA, PNN,
PNO1, PNP, PNPT1, POLA2, POLD2, POLE3, POLR1A, POLR2A, POM121, POP1, PPA1, PPAT, PPIA, PPIB, PPIF, PPM1G, PPP1CA, PPP1CC, PPP2CA, PPRC1, PPT1, PRC1, PRELID1, PRKDC, PRMT5,
PRNP, PRPF19, PRPF8, PRRC2C, PSMA4, PSMA5, PSMA6, PSMA7, PSMB4, PSMC1, PSMC5, PSMD1, PSMD11, PSMD13, PSMD2, PSMD3, PSMD4, PSME3, PSME4, PTBP1, PTDSS1, PTGES, PTGES2, PTGES3, PTGFRN,
PTMA, PTP4A1, PTPN12, PUF60, PVR, PXN, PYGB, RAB10, RAB5IF, RAC1, RACK1, RAD23B, RAI14, RAN, RANBP1, RANBP2, RANGAP1, RARS1, RBBP8, RBM14, RBM8A, RDX, RECQL4, RELA, RFC2,
RHOBTB2, RHOC, RIF1, RNPS1, RP11-423H2, RP11-572P18, RPL11, RPL12, RPL14, RPL17, RPL18, RPL19, RPL22L1, RPL24, RPL26, RPL27, RPL30, RPL32, RPL35, RPL36, RPL37, RPL37A, RPL38, RPL4, RPL41,
RPL5, RPL6, RPL7A, RPL7L1, RPL8, RPL9, RPLP1, RPN1, RPN2, RPS10, RPS14, RPS17, RPS18, RPS19, RPS2, RPS20, RPS21, RPS24, RPS25, RPS27A, RPS3, RPS3A, RPS5, RPS6, RPS6KA4,
RPS7, RRM1, RRM2, RRP12, RRP1B, RRP7A, RSL1D1, S100A11, SACK1A, SACK1H, SARS1, SBDS, SCAMP3, SCD, SCEL, SDC1, SDC4, SEC61A1, SEH1L, SELENOI, SELENOT, SEMA4B, SERBP1, SET, SF1,
SF3A1, SF3B2, SF3B4, SFN, SFXN1, SH3PXD2B, SHC1, SHMT2, SIGMAR1, SLBP, SLC16A1, SLC1A5, SLC20A1, SLC25A13, SLC25A39, SLC25A5, SLC27A4, SLC29A1, SLC2A1, SLC35F2, SLC38A1, SLC38A2, SLC39A1, SLC39A14, SLC3A2,
SLC52A2, SLC5A6, SLC7A11, SLC7A5, SMAD3, SMC1A, SMC3, SMC4, SMG5, SMG7, SMN2, SNRNP200, SNRPA1, SNRPB, SNRPD1, SNRPG, SNU13, SOD2, SON, SOWAHC, SPINT1, SPRED2, SQSTM1, SRGN, SRM,
SRP72, SRPK1, SRPRA, SRPRB, SRRM1, SRRM2, SRRT, SRSF1, SRSF2, SRSF3, SRSF7, SRXN1, SSB, SSR1, SSRP1, STC2, STEAP1, STIP1, STK17A, STOML2, STRAP, STT3A, STX1A, SUB1, SUPT16H,
SURF4, SYNCRIP, TACC3, TAF15, TAGLN2, TAP2, TCOF1, TCP1, TEX261, TFDP1, TFRC, TIMCC, TIMELESS, TIMM17A, TK1, TKT, TM4SF1, TM9SF3, TMBIM6, TMCO1, TMED5, TMED9, TMEM33, TMX2, TNC,
TNFAIP3, TNFRSF10B, TNFRSF12A, TNFRSF1A, TNFRSF21, TNPO1, TNRC18, TOMM40, TOMM5, TOMM70, TONSL, TOP1, TOP2A, TPD52L2, TPI1, TPM3, TPR, TRAP1, TRIM25, TRIM28, TRIP13, TSPAN3, TSR1, TTLL12, TUBA1B,
TUBA1C, TUBA4A, TUBB, TUBB4B, TUBB6, TUBG1, TUFM, TWF1, TXN, TXNDC5, TYMS, U2AF1, U2AF2, U2SURP, UBA2, UBA52, UBAP2L, UBC, UBE2G2, UBE2S, UBE2Z, UBL4A, UBQLN1, UCHL5, UCK2,
UHMK1, UHRF1, UPP1, UQCRH, URB1, USP14, UTP4, VARS1, VCP, VDAC1, VDAC2, VDR, VEGFA, VOPP1, WDR3, WDR43, WDR5, WDR77, WNK1, WWC1, XPO1, XPO5, XPO6, XRCC6, YARS1,
YBX1, YBX3, YKT6, YTHDF1, YWHAZ, ZC3H15, ZDHHC5, ZFR, ZHX1, ZMPSTE24, ZNF207, ZNF512B, ZWILCH, ZWINT, ZYX

Set: Erlotinib 11-18 GSE65420
Study: GSE65420
